Organism: Homo sapiens
Source: Harmonizome dataset Tahoe Therapeutics Tahoe 100M Perturbation Atlas
Set type: drug perturbation
Association: gene-drug perturbation associations by differential expression of gene following drug perturbation
Measurement: gene expression by RNA-seq

Increased expression (100):
IGF2, AKAP12, DSPP, GBE1, SAMD4A, ENO1, SPTBN1, SVIL, ITGA2, PLOD2, HIVEP2, ASPH, PLCB1, DCBLD2, SDC4, ATXN1, EXT1, ROBO1, FAM107B, EHBP1, AGAP1, FN1, PTTG1IP, P4HA1, MAGI2,
PDLIM5, FRMD5, FNDC3B, ERRFI1, HSP90B1, DTNA, PEG3, MBNL2, HSP90AB1, TNS1, KIAA1217, SLC41A2, ACTG1, KYNU, GRB10, DST, GMDS, CP, ABTB2, RERE, GPC6, LPP, PLIN2, KRT8, RNF213,
TF, NEDD9, PLXDC2, LDHA, EEF1A1, ZBTB20, FAM13A, FOXP1, ROCK2, KDM4C, LRMDA, ERN1, EIF3A, INTS6, NDRG1, CANX, APLP2, DSCAM, MYO6, NPAS2, INSIG2, BNIP3L, PRKCA, MYH9, EIF4A2,
TBC1D8, FLNB, HSPA9, CLIC4, ERO1A, MAML2, NEDD4L, GCLC, LRRTM4, DIAPH1, PTPRN2, P4HB, GOLGB1, GSE1, TAS2R14, ASAP1, IGF2BP2, SYNE1, CCL20, DARS1, AFF1, GK, SOX5, RNASET2, TNS3

Decreased expression (100):
SERPINA1, APOB, MT2A, GPC3, TPT1, NKD1, RPL37A, RPS12, APOA2, SLC38A2, A2M, TRIM26, RPS6, GPAM, RPL11, RPS27A, FBF1, RPLP1, RPS3, RPS29, RPS8, RPL12, RPS19, RPS23, RPS24,
RPL26, VPS54, RPL36, PTCHD4, RPL35A, RRBP1, TIMP1, RPLP2, RPS13, RPS25, RPL9, FTL, RBM25, CFB, SERPINE1, TNFSF14, LYZ, RPL28, RPL31, RPS11, VCL, RPL32, ITIH2, ACSL4, GAPDH,
EGR1, ITPR2, RPL38, BCL2L1, RPL13A, MALT1, RPS14, RPS20, RPL34, COBLL1, APOE, APOC1, EML4, FARP1, IER3, GNAS, MTUS1, ZNF644, PTPRF, RPS10, PTMA, POU2F1, ACTN4, RPL7A, UBE2D2,
RPL8, ARL6IP1, TAX1BP1, SYNJ2, RACK1, SELENOP, RPL30, NFIA, RPS15, EIF5B, RPS27, YBX1, RPL37, ESF1, PEBP1, NPR2, SLC6A14, CAMK2N1, PTBP3, RPL5, RPL27A, CST3, WSB1, PRRC2C, NFATC3

Gene list: Tubulin inhibitor 6_HepG2/C3A
Tubulin inhibitor 6 perturbation in HepG2/C3A cell line (Tahoe Therapeutics)
